# Almonertinib (mesylate)_Panc 03.27

Organism: Homo sapiens
Source: Harmonizome dataset Tahoe Therapeutics Tahoe 100M Perturbation Atlas
Set type: drug perturbation
Association: gene-drug perturbation associations by differential expression of gene following drug perturbation
Measurement: gene expression by RNA-seq

Almonertinib (mesylate) perturbation in Panc 03.27 cell line (Tahoe Therapeutics)

Increased expression (100):
LAMB3, MUC4, MYH9, SMAD3, HNRNPA1, PABPC1, RPS3, CALR, HLA-B, C3, KRT8, GPRC5A, RPL13A, HMGA1, RPL37A, EEF1G, BCAR3, BRD2, KRT17, RPS8, RPL5, RPS29, PRRC2C, EEF1A1, CTNND1,
SPTBN1, DSCAM, LAMC2, TNIP1, EEF2, ARRDC3, ARHGEF28, KRT7, ABTB2, VMP1, MACF1, GOLGA4, G0S2, TAF15, RALY, SEPTIN9, RUNX1, RPS27A, NFAT5, PPP1R15A, HIVEP2, BHLHE40, HNRNPA2B1, NACA, PLEC,
RPL26, UBE2H, ITGB4, TPT1, UBXN7, B4GALT5, INHBA, GANAB, RPS12, AFDN, UGCG, ABL2, CNBP, LUC7L3, EIF1, TAF1D, TACSTD2, HNRNPDL, ARHGAP29, HNRNPH1, NRIP1, SLTM, TRIO, NCEH1, NAV2,
TNFAIP2, TJP2, VEGFA, SPTAN1, SAMD4A, ACTN4, DDX5, HDGF, RPL7, CHMP4B, ZSWIM4, ZC3H13, RPL17-C18orf32, KDM6A, ERRFI1, GAREM1, TGFB2, RPS7, NUMA1, MYL6, SQSTM1, NEDD4L, BACE2, AKAP9, MYO5B

Decreased expression (100):
- GAPDH (glyceraldehyde-3-phosphate dehydrogenase)
- PARP14 (poly(ADP-ribose) polymerase family member 14)
- YWHAZ (tyrosine 3-monooxygenase/tryptophan 5-monooxygenase activation protein zeta)
- TMSB10 (thymosin beta 10)
- RPLP1 (ribosomal protein lateral stalk subunit P1)
- FTL (ferritin light chain)
- ASPH (aspartate beta-hydroxylase)
- TOP2A (DNA topoisomerase II alpha)
- PTMA (prothymosin alpha)
- DLG1 (discs large MAGUK scaffold protein 1)
- TBL1XR1 (TBL1X/Y related 1)
- FUT8 (fucosyltransferase 8)
- PGK1 (phosphoglycerate kinase 1)
- ITGB1 (integrin subunit beta 1)
- DDX60 (DExD/H-box helicase 60)
- CD44 (CD44 molecule (IN blood group))
- FN1 (fibronectin 1)
- FOS (Fos proto-oncogene, AP-1 transcription factor subunit)
- MX1 (MX dynamin like GTPase 1)
- ZBTB20 (zinc finger and BTB domain containing 20)
- IFI27 (interferon alpha inducible protein 27)
- SERPINB1 (serpin family B member 1)
- NUCKS1 (nuclear casein kinase and cyclin dependent kinase substrate 1)
- TMEM123 (transmembrane protein 123)
- PKM (pyruvate kinase M1/2)
- VCL (vinculin)
- ERO1A (endoplasmic reticulum oxidoreductase 1 alpha)
- SLC25A36 (solute carrier family 25 member 36)
- FCHSD2 (FCH and double SH3 domains 2)
- IFIT3 (interferon induced protein with tetratricopeptide repeats 3)
- VIM (vimentin)
- NF1 (neurofibromin 1)
- RBPJ (recombination signal binding protein for immunoglobulin kappa J region)
- PTBP3 (polypyrimidine tract binding protein 3)
- INPP4B (inositol polyphosphate-4-phosphatase type II B)
- KRT19 (keratin 19)
- TXNIP (thioredoxin interacting protein)
- MX2 (MX dynamin like GTPase 2)
- HSP90AA1 (heat shock protein 90 alpha family class A member 1)
- STAT1 (signal transducer and activator of transcription 1)
- AHNAK (AHNAK nucleoprotein)
- EFNA5 (ephrin A5)
- CENPF (centromere protein F)
- CALM2 (calmodulin 2)
- NDRG1 (N-myc downstream regulated 1)
- PERP (p53 apoptosis effector related to PMP22)
- RIGI (RNA sensor RIG-I)
- PTGES3 (prostaglandin E synthase 3)
- FNDC3B (fibronectin type III domain containing 3B)
- CD2AP (CD2 associated protein)
- CDCP1 (CUB domain containing protein 1)
- CBX3 (chromobox 3)
- RPS24 (ribosomal protein S24)
- RPS4X (ribosomal protein S4 X-linked)
- EPSTI1 (epithelial stromal interaction 1)
- MEF2A (myocyte enhancer factor 2A)
- HSP90AB1 (heat shock protein 90 alpha family class B member 1)
- EIF2AK2 (eukaryotic translation initiation factor 2 alpha kinase 2)
- IFIH1 (interferon induced with helicase C domain 1)
- PDIA3 (protein disulfide isomerase family A member 3)
- LMO7 (LIM domain 7)
- ITGA6 (integrin subunit alpha 6)
- NPEPPS (aminopeptidase puromycin sensitive)
- VDAC1 (voltage dependent anion channel 1)
- PRELID2 (PRELI domain containing 2)
- SH3KBP1 (SH3 domain containing kinase binding protein 1)
- COXFA4L3 (cytochrome c oxidase associated subunit FA4L3)
- FTH1 (ferritin heavy chain 1)
- ATF7IP (activating transcription factor 7 interacting protein)
- IFI44 (interferon induced protein 44)
- ARL6IP1 (ARL6 interacting reticulophagy regulator 1)
- IFI44L (interferon induced protein 44 like)
- CALM1 (calmodulin 1)
- NRP1 (neuropilin 1)
- SP100 (SP100 nuclear body protein)
- IFIT2 (interferon induced protein with tetratricopeptide repeats 2)
- TNFSF10 (TNF superfamily member 10)
- CD55 (CD55 molecule (Cromer blood group))
- IFI16 (interferon gamma inducible protein 16)
- LY6E (lymphocyte antigen 6 family member E)
- HSPA5 (heat shock protein family A (Hsp70) member 5)
- LAMA4 (laminin subunit alpha 4)
- SYT14 (synaptotagmin 14)
- ARHGEF3 (Rho guanine nucleotide exchange factor 3)
- TAOK1 (TAO kinase 1)
- TUBA1B (tubulin alpha 1b)
- PPDPF (pancreatic progenitor cell differentiation and proliferation factor)
- RSAD2 (radical S-adenosyl methionine domain containing 2)
- RAB14 (RAB14, member RAS oncogene family)
- SLC38A2 (solute carrier family 38 member 2)
- POTEF (POTE ankyrin domain family member F)
- REEP3 (receptor accessory protein 3)
- MBOAT2 (membrane bound glycerophospholipid O-acyltransferase 2)
- NSD1 (nuclear receptor binding SET domain protein 1)
- ANXA1 (annexin A1)
- VAPA (VAMP associated protein A)
- BPTF (bromodomain PHD finger transcription factor)
- BTG1 (BTG anti-proliferation factor 1)
- ARHGAP5 (Rho GTPase activating protein 5)
- CCNL1 (cyclin L1)
